# CPC011 PC3 24H-tegaserod-10.0

Organism: Homo sapiens
Source: Enrichr library LINCS L1000 Chem Pert
Set type: genes differentially expressed after treatment with a drug or compound
Resource: https://clue.io/

Up-regulated or higher (37):
- ADH5 (alcohol dehydrogenase 5 (class III), chi polypeptide)
- ADRA2A (adrenoceptor alpha 2A)
- ADSS2 (adenylosuccinate synthase 2)
- AKR1C2 (aldo-keto reductase family 1 member C2)
- APOE (apolipoprotein E)
- ATP6V1E1 (ATPase H+ transporting V1 subunit E1)
- ATXN10 (ataxin 10)
- BTF3P11 (basic transcription factor 3 pseudogene 11)
- C5 (complement C5)
- CAP2 (cyclase associated actin cytoskeleton regulatory protein 2)
- CEP72 (centrosomal protein 72)
- CLDN7 (claudin 7)
- CLEC16A (C-type lectin domain containing 16A)
- CORIN (corin, serine peptidase)
- DBH (dopamine beta-hydroxylase)
- DNAH9 (dynein axonemal heavy chain 9)
- DNMT3L (DNA methyltransferase 3 like)
- EMC7 (ER membrane protein complex subunit 7)
- GDI2 (GDP dissociation inhibitor 2)
- HTR5A (5-hydroxytryptamine receptor 5A)
- IL17RC (interleukin 17 receptor C)
- MELK (maternal embryonic leucine zipper kinase)
- NOS3 (nitric oxide synthase 3)
- NPEPL1 (aminopeptidase like 1)
- NQO2 (N-ribosyldihydronicotinamide:quinone dehydrogenase 2)
- NR0B1 (nuclear receptor subfamily 0 group B member 1)
- NR0B2 (nuclear receptor subfamily 0 group B member 2)
- NRG1 (neuregulin 1)
- PHKB (phosphorylase kinase regulatory subunit beta)
- PTK2B (protein tyrosine kinase 2 beta)
- REX1BD (required for excision 1-B domain containing)
- RFX1 (regulatory factor X1)
- SMC1A (structural maintenance of chromosomes 1A)
- TJAP1 (tight junction associated protein 1)
- TRAPPC3 (trafficking protein particle complex subunit 3)
- UTP25 (UTP25 small subunit processome component)
- XK (X-linked Kx blood group antigen, Kell and VPS13A binding protein)

Down-regulated or lower (21):
CPOX, ARL3, BTBD7, ITGB3, EFR3B, CTSE, BAZ1B, AARS1, PNLIPRP2, CAPNS1, PMP22, RETREG2, CCDC33, NR2F6, NPBWR2, AOAH, EPS8, PSG3, C2orf72, AMPH, CCDC40
